systemic juvenile idiopathic arthritis (sJIA) DOID-848 human GSE21521 sample 574
Homo sapiens, Enrichr library Disease Perturbations from GEO

Study: GSE21521
Set type: genes differentially expressed in disease samples or models against controls
Resource: http://www.ncbi.nlm.nih.gov/geo/

Up-regulated or higher (367):
ABCC13, ABCG2, ABLIM3, ACER3, ACKR1, ACP3, ACSL1, ADCY3, ADGRG3, ADIPOR1, ADM, ADTRP, AHSP, AKAP19, ALAS2, ALOX12, ANK1, ANKRD22, ANKRD55, ANXA3, APOBEC3B, AQP9, ARG1, ARG2, ASGR2,
ATP2B1-AS1, BBOF1, BCL2A1, BCL2L1, BCL6, BEX3, BIRC5, BLVRB, BNIP3L, BPGM, BPI, BST1, C1QB, CA1, CAMP, CCRL2, CD177, CD38, CD55, CDCA5, CDCA7, CEACAM1, CEACAM4, CEACAM8, CELF6,
CEP55, CETP, CHI3L1, CHI3L2, CLEC1B, CLU, CMTM2, COL6A3, CR1, CR1L, CREB5, CRISP3, CSRNP1, CTNNAL1, CTSL, CXCL3, CXCL8, CXCR1, CYP4F3, CYSTM1, DACT1, DCAF12, DDIAS, DEFA4, DEPDC1B,
DLGAP5, DMTN, DNAAF11, DNAJC6, DSC2, DTL, DTX1, DYNLT5, DYSF, E2F1, E2F2, EGF, EGR2, EIF2AK1, ELANE, EPB42, EPR1, ERVH48-1, ETV7, F5, FAM184A, FAM20A, FAM224B, FAXDC2, FBXO6,
FCGR1A, FCGR1BP, FCGR1CP, FCGR3B, FECH, FES, FFAR2, FGF13, FHDC1, FKBP1B, FKBP8, FLACC1, FLVCR2, FOS, FOSB, FOXM1, FPR1, FPR2, FRMD3, FZD5, G0S2, GADD45A, GADD45B, GBA1LP, GCOM1,
GFUS, GK3, GLRX5, GLT1D1, GLUL, GMPR, GPR146, GPR84, GUK1, GYPA, GYPB, GYPC, H1-0, H1-2, H2AC17, H2AC18, H2AC8, H2BC10, H2BC12L, H2BC17, H2BC21, H2BC4, H2BC5, H2BC6, H2BC7,
H2BC8, H2BC9, HAPLN3, HBA1, HBB, HBD, HBG2, HBM, HBQ1, HEMGN, HERC5, HLX, HMBS, HMMR, HP, HSD3B7, HSPA6, ICOS, IFI27, IFI35, IFIT3, IFITM3, IGHG2, IL1B, IL1R2,
INAFM1, IRF7, ITGA2B, ITLN1, JAZF1, JUN, KCNJ15, KDM7A-DT, KIF18B, KIF4A, KLF1, KLF4, KRT1, LAMP3, LCN2, LGALS3BP, LHFPL6, LIAT1, LILRA3, LILRA6, LIMK2, LINC00487, LINC01002, LINC01410, LINC01424,
LOC100130938, LOC100287015, LOC100288781, LOC100289049, LOC100506979, LOC100507025, LOC100507307, LOC100510224, LOC100510692, LOC154761, LOC613266, LOC645984, LOC729870, LRG1, LRP10, LTA, LTF, MANSC1, MCEMP1, MGAM, MIMS2, MIR22HG, MIX23, MKI67, MMP1,
MMP8, MMP9, MMRN1, MPO, MPP1, MS4A4A, MX2, MXD1, MXI1, MYL4, MYL9, MYO5C, NAMPT, NCF4, NEIL3, NEXN, NFE2, NFIL3, NFKBIZ, NME4, NPRL3, NQO2, NRN1, NTNG2, NUF2,
OASL, ODAD4, OLFM4, OR2W3, OR7D2, ORM1, OSBP2, PARP9, PCED1B, PDK1, PDLIM1, PDZK1IP1, PF4V1, PGLYRP1, PIM1, PIM3, PINLYP, PLAC8, PLEK2, PLOD2, PLS3, PLSCR1, PLSCR4, PPP1R15A, PROS1,
PTTG1, R3HDM4, RAB13, RAB15, RAP1GAP2, RARA-AS1, RBM38, RETN, RGL4, RGPD1, RHCE, RHD, RHOBTB1, RIOK3, RMI2, RNASE2, RNASE2CP, RNF10, RNF182, RNF24, RRM2, RSAD2, RTP4, S100A9, S100P,
SAMD9L, SCO2, SELENBP1, SERPINB2, SERPING1, SESN3, SIAH2, SIRAL2, SLC12A7, SLC14A1, SLC1A3, SLC22A4, SLC25A37, SLC25A39, SLC26A8, SLC2A14, SLC2A3, SLC4A1, SLPI, SMIM24, SMIM5, SNCA, SNHG9, SOCS3, SRXN1,
STEAP4, STRADB, SUCNR1, SULT1B1, TCN1, TDRD9, TENT5C, THBD, TMCC2, TMEM158, TMEM176A, TMEM176B, TMEM45A, TMEM52B, TMOD1, TMT1B, TNFAIP6, TNFRSF10C, TNS1, TOP2A, TP53INP2, TREML1, TREML3P, TRIM58, TRIM6,
TSPAN5, TTC7B, TUBB6, UBALD2, UBBP2, UBXN6, UHRF1, USP18, VANGL2, VPREB3, VWA5A, WASF1, XK, YBX3, YOD1, ZNF215, ZWINT

Down-regulated or lower (233):
A2M-AS1, ABCB1, ACVR1C, ACVR2A, ADAMTS5, ADGRG1, ADHFE1, ADRB2, AGAP1, AKR1C3, ALDH1A1, ANKRD20A9P, ANO5, ARL16, AS3MT, B3GALT2, BATF3, BMPR1A, BNC2, C12orf75, C1orf21, CACNA2D3, CAMK2N1, CAMTA1, CCDC144BP,
CCL4, CCL5, CCR3, CD160, CD1C, CEP78, CFHR1, CLEC4C, CLEC5A, CMC1, COL24A1, COL5A3, COLGALT2, COLQ, COPZ2, CRTAP, CTSW, CUX2, CX3CR1, CXCR6, DLG5, DNAJC28, DTHD1, DUSP14, DUSP2,
ECRG4, EEF1AKMT3, ELOVL4, ENPP5, EOLA1-DT, EOMES, EPB41L3, ERMP1, EVA1C, FCER1A, FGFBP2, FLJ44896, FLT3, FREM3, GAS6-AS1, GK5, GLB1L, GNLY, GRHL2, GSTP1, GZMA, GZMB, GZMH, GZMK, HEATR9,
HERC2P3, HHAT, HLA-DPB1, HLA-DQA1, HLA-DQB1, HLA-DRA, HLA-DRB4, HOXC4, IGFBP3, IL13RA1, IL18RAP, IL23R, IL2RB, KIF21A, KIR2DL1, KIR2DL2, KIR2DL3, KIR2DS2, KIR2DS5, KIR3DL1, KIR3DL3, KIR3DS1, KIT, KLRB1, KLRC1,
KLRC3, KLRC4, KLRD1, KLRF1, KLRG1, KLRK1, LDB2, LGALS2, LGALS4, LGR6, LILRA4, LIM2, LINC00622, LINC00944, LINC00996, LINC02915, LINGO2, LMBRD1, LOC100128868, LOC100130872, LOC100131993, LOC100132319, LOC100133583, LOC100506234, LOC100506360,
LOC100507100, LOC100510495, LOC101927722, LOC101928307, LOC152225, LOC200772, LOC339988, LOC643733, LRRC36, MAP3K7CL, MB21D2, MGC24103, MIR181A2HG, MIR646HG, MISO1, MPZL2, MS4A14, MXRA7, MYBL1, MYO6, NANOG, NAP1L2, NEFL, NHS, NKG7,
NKIRAS1, NLRP7, NUAK1, OLIG1, P2RY14, PALD1, PAQR8, PDGFD, PDK4, PDZD4, PFN2, PHLDB2, PID1, PLA2G7, PLAAT3, PPARGC1A, PPP2R2B, PRF1, PRO1804, PRRG1, PRSS23, PRSS35, PTGDR, PTGDS, PTPN4,
PYHIN1, PZP, RBM24, RBP7, RGS9, RTN1, RUNDC3B, S100B, S1PR3, SCGB3A1, SERPINF1, SERPINI2, SESN1, SH2D1B, SH2D2A, SH3BP4, SIGLEC17P, SLC35D3, SMAD5, SMAD7, SMKR1, SPON2, SPTSSA, SYTL2, TAF1A,
TAFA1, TARP, TBX21, TDRD12, TDRD6, TGFBR3, TMEM117, TMEM170B, TMEM185AP1, TNFRSF21, TNFSF8, TPBG, TRDV3, TREM1, UQCRC1, USP43, VENTX, WLS, XCL2, ZBTB16, ZC2HC1A, ZFP37, ZMAT4, ZNF469, ZNF543,
ZNF571, ZNF600, ZNF624, ZNF662, ZNF786, ZNF850, ZNF883, ZP3
